DC-59-NQ20_0.1uM
Homo sapiens, Harmonizome dataset NIBR DRUG-seq U2OS MoA Box Gene Expression Profiles

Dose=0.1uM, Vx-702, P38a kinase inhibitor targeting MAPK14 (Novartis, 10341154)

Link: https://pubchem.ncbi.nlm.nih.gov/compound/10341154
Set type: drug perturbation
Association: gene-drug perturbation associations by differential expression of gene following drug perturbation
Measurement: gene expression by RNA-seq

Increased expression (135):
FAU, RPL37A, RPS15, RPS14, NDUFA11, RPS27, ROMO1, NDUFB10, UBC, TAGLN, RPL38, CCT7, UQCR11, MLF2, ATOX1, RPLP2, PSMB6, GSTP1, RPS5, PSMB3, LGALS1, RPL18, BLVRB, UQCC3, TIMP1,
POLR2L, HDGF, MICALL1, COX8A, KRT17, RPS29, COX5B, RPL35A, SSR4, SNRPD2, NME1, ZNRD2, RPS3, NDUFB7, GALM, UBA52, RPL28, MT1E, NDUFA9, MRPL13, YDJC, RUVBL2, S100A6, HSPB1, MVP,
RPL18A, MYL12B, NF2, GAPDH, TAGLN2, NDUFA3, C19orf33, IPO4, TIMM17B, HSP90AB1, TRAP1, NDUFA13, P4HB, RNF181, TMEM160, PSMD1, DTYMK, GDI1, METRN, RPL31, TMEM9, RPS16, C12orf57, COX6B1, PTGES2,
GSDMD, SNRPB, MTLN, MICALL2, CHURC1-FNTB, HSPA8, TBCB, MZT2B, CCNB1, EIF6, MRPL52, RUNX1, ASAH1, PCSK7, RPS7, OLFML3, PYCR1, MRPL40, RPL41, NAA38, ATP6V0B, VPS28, TPM2, TMEM205, CREB3L4,
YIF1A, FES, TNNI3, PCOLCE, RPSA, RPL15, NHP2, UQCR10, CCND3, RPS21, POLR2C, CHLSN, MANBAL, ATP5F1A, PRDX5, LMNA, TSTD1, MYDGF, NOTCH2, COX6A1, MCM4, MYL2, TMBIM6, EIF3K, TMEM256,
TMEM109, GSTO1, ATP5MF, POLR2E, EIF5AL1, ZNF90, BIRC5, TRPM2, HSD17B10, RABAC1

Decreased expression (105):
- DHRS2 (dehydrogenase/reductase 2)
- PKM (pyruvate kinase M1/2)
- TLN1 (talin 1)
- ACTG1 (actin gamma 1)
- PPM1G (protein phosphatase, Mg2+/Mn2+ dependent 1G)
- YBX1 (Y-box binding protein 1)
- DNMT1 (DNA methyltransferase 1)
- HNRNPA2B1 (heterogeneous nuclear ribonucleoprotein A2/B1)
- HNRNPD (heterogeneous nuclear ribonucleoprotein D)
- EIF1 (eukaryotic translation initiation factor 1)
- SENP1 (SUMO specific peptidase 1)
- LAMTOR5 (late endosomal/lysosomal adaptor, MAPK and MTOR activator 5)
- EIF3B (eukaryotic translation initiation factor 3 subunit B)
- MRGBP (MRG domain binding protein)
- MTCH1 (mitochondrial carrier 1)
- SLBP (stem-loop histone mRNA binding protein)
- SPPL2A (signal peptide peptidase like 2A)
- TARDBP (TAR DNA binding protein)
- RRM2 (ribonucleotide reductase regulatory subunit M2)
- ID1 (inhibitor of DNA binding 1)
- KPNB1 (karyopherin subunit beta 1)
- ZNF395 (zinc finger protein 395)
- TXNDC5 (thioredoxin domain containing 5)
- MCM3 (minichromosome maintenance complex component 3)
- ATP6V0C (ATPase H+ transporting V0 subunit c)
- PABPC4 (poly(A) binding protein cytoplasmic 4)
- RBM3 (RNA binding motif protein 3)
- POTEF (POTE ankyrin domain family member F)
- LRRC37B (leucine rich repeat containing 37B)
- TPT1 (tumor protein, translationally-controlled 1)
- FEN1 (flap structure-specific endonuclease 1)
- EEF1A1 (eukaryotic translation elongation factor 1 alpha 1)
- ACTN1 (actinin alpha 1)
- ATP6AP1 (ATPase H+ transporting accessory protein 1)
- HNRNPR (heterogeneous nuclear ribonucleoprotein R)
- NUDT15 (nudix hydrolase 15)
- AFG3L2 (AFG3 like matrix AAA peptidase subunit 2)
- YBX3 (Y-box binding protein 3)
- ARPC1A (actin related protein 2/3 complex subunit 1A)
- HNRNPM (heterogeneous nuclear ribonucleoprotein M)
- ATN1 (atrophin 1)
- ZNF580 (zinc finger protein 580)
- MAGED1 (MAGE family member D1)
- KLC1 (kinesin light chain 1)
- VPS72 (vacuolar protein sorting 72 homolog)
- COA4 (cytochrome c oxidase assembly factor 4 homolog)
- RAB43 (RAB43, member RAS oncogene family)
- PSMD9 (proteasome 26S subunit, non-ATPase 9)
- RPL6 (ribosomal protein L6)
- SPATS2L (spermatogenesis associated serine rich 2 like)
- SF1 (splicing factor 1)
- UBAC1 (UBA domain containing 1)
- MAGEA1 (MAGE family member A1)
- RPL3 (ribosomal protein L3)
- GLRX5 (glutaredoxin 5)
- CFDP1 (chromatin remodeling protein CFDP1)
- EWSR1 (EWS RNA binding protein 1)
- RPS4X (ribosomal protein S4 X-linked)
- KCMF1 (potassium channel modulatory factor 1)
- TMSB4X (thymosin beta 4 X-linked)
- CLPTM1L (CLPTM1 like)
- SFPQ (splicing factor proline and glutamine rich)
- BCAP31 (B cell receptor associated protein 31)
- SMG1 (SMG1 nonsense mediated mRNA decay associated PI3K related kinase)
- CEBPG (CCAAT enhancer binding protein gamma)
- RPL4 (ribosomal protein L4)
- NACA (nascent polypeptide associated complex subunit alpha)
- HNRNPAB (heterogeneous nuclear ribonucleoprotein A/B)
- PGK1 (phosphoglycerate kinase 1)
- STIP1 (stress induced phosphoprotein 1)
- JTB (jumping translocation breakpoint)
- PRKCSH (PRKCSH beta subunit of glucosidase II)
- PTMA (prothymosin alpha)
- ZBTB5 (zinc finger and BTB domain containing 5)
- SMTN (smoothelin)
- SURF4 (surfeit 4)
- METTL21A (methyltransferase 21A, HSPA lysine)
- CNDP2 (carnosine dipeptidase 2)
- TUBB6 (tubulin beta 6 class V)
- SPARC (secreted protein acidic and cysteine rich)
- LTAP1 (lipid transport auxiliary protein 1)
- UBAP2 (ubiquitin associated protein 2)
- RPL27A (ribosomal protein L27a)
- MAGEA4 (MAGE family member A4)
- CTSB (cathepsin B)
- STAMBP (STAM binding protein)
- MAPK14 (mitogen-activated protein kinase 14)
- MRPL43 (mitochondrial ribosomal protein L43)
- DDX54 (DEAD-box helicase 54)
- CENPF (centromere protein F)
- RAN (RAN, member RAS oncogene family)
- CASP3 (caspase 3)
- MIA3 (MIA SH3 domain ER export factor 3)
- CCN2 (cellular communication network factor 2)
- VAMP2 (vesicle associated membrane protein 2)
- NONO (non-POU domain containing octamer binding)
- SMYD2 (SET and MYND domain containing 2)
- GPBP1 (GC-rich promoter binding protein 1)
- TRIR (telomerase RNA component interacting RNase)
- SMIM10L1 (small integral membrane protein 10 like 1)
- YRDC (yrdC N6-threonylcarbamoyltransferase domain containing)
- MYL6 (myosin light chain 6)
- SND1 (staphylococcal nuclease and tudor domain containing 1)
- USP40 (ubiquitin specific peptidase 40)
- CNBP (CCHC-type zinc finger nucleic acid binding protein)
